Silenced gene: TEK
Species: Homo sapiens
Database: CM4AI KOLF21J CRISPRi Gene Perturbation Atlas, Harmonizome

Up-regulated genes (273):
PSG7, SOX21, SFTPB, FGF19, NCMAP, HBA1, ARC, TYW2, MYPN, KHDRBS1, CHST5, SLC2A5, TPTE, PPP1R14C, HIGD2B, AVP, CFAP141, MYL5, LRRC73, SUN3, BTNL8, TECRL, AMOTL2, KRTAP5-5, WDFY4,
OR52H1, GLYCTK, ERVFRD-1, EPC2, CTSW, FGF20, KCNN4, TNMD, COLEC10, SCO2, ADRA2B, LRRC56, TEX19, PKLR, IGFL4, BATF, FLACC1, C22orf42, SMIM38, SPON2, UBE2U, PAX2, RTN4RL1, SNRNP27, MTMR11,
BHLHA9, LRIT3, LHX2, TMEM39A, MAMSTR, TMEM269, CD48, CLDND2, PAX3, VSNL1, FBLIM1, PRELP, RHBDD1, SFTPD, LGALS7B, COL26A1, RSPH10B, NXPE4, ADGRL4, VAT1L, PSTPIP1, DCTD, CCDC177, BBS2, CHRNA6,
ZNF804A, LRRC36, SERPINE3, AKR7A3, EVI5, ERICH6, B4GALT7, CMPK2, VSIR, ETV5, DUSP22, NBPF15, GIMAP8, SHISA8, ALX1, NDUFB1, TNR, SGCG, OR2A1, ACKR2, RAMP1, PTS, PERM1, USP13, C3orf52,
RIOX1, TMEM275, PAX7, ASPG, SELENON, GOLGA8H, MAPK1IP1L, CREB3L3, GLOD5, ABCB11, UBQLN4, BDKRB2, PTPN7, SPIN3, LRP11, SLC2A4, BBOF1, PRPH, ADH1A, ANKRD40CL, CIB3, TPGS1, APOA5, GRIA2, SERPIND1,
CAPN2, B4GALNT1, RBM44, LOC107986837, ST6GALNAC2, GCNT1, CX3CR1, TMEM184A, SAXO1, WBP2NL, IL21R, TEKT1, CYP2A6, ELF4, GJB3, RBM41, AQP5, SAG, ADTRP, COL20A1, TBX1, AGT, RCOR2, APOL6, NOTCH2,
RNF20, LRRC75B, H3C4, GLRA3, CCDC154, NKX3-1, TCEAL5, TMEM151A, SMIM20, GSTT2, CFAP43, KIF15, LDB3, EDNRA, PABPC1L2B, GRK3, CSMD3, SEC61G, EBI3, PRR35, SH3BP4, CEACAM20, CSTF1, DNAJC12, MFAP5,
UGGT2, NR3C2, SLC37A2, RAD51AP2, CMTM5, H2AC1, GATA3, LCAT, KLK11, GLYATL3, TAL2, CSRNP2, CCDC30, CNTN6, ITGBL1, BEX4, ROBO3, AURKC, RBBP5, FITM1, VPS13B, DSG3, RIMBP2, MISP, TMEM176B,
SLC45A3, CXorf65, DGKG, LONRF3, PCMTD2, PTPRQ, ZNF775, GPR3, CPLANE2, APOL1, PDF, ZNF404, NUDT18, SPINK4, LGALS12, GPBAR1, CASS4, POPDC2, LRRC3, CYP3A5, NPY, SRGN, LY6L, ALOXE3, BTNL2,
SLC7A1, DCST1, H4C14, TACSTD2, PF4V1, ZNF18, PCDHGB2, CLCA1, ACTG2, ADAM21, HNRNPR, DNASE2B, C11orf86, COL9A2, VCX3B, RPL3L, PTH, RIPPLY2, GBP1, SOWAHD, FAM163A, C13orf46, ZBTB42, BTG4, KLHL33,
HEATR1, BLNK, TRPM8, CD8B, ABCG8, ZACN, ADORA2A, ARFIP2, CD86, ZBTB20, CFAP97D2, ZNF611, P2RY13, REP15, WASHC1, CCDC27, POU2AF1, TMT1B, SPEF1, ECI1, CTRB1, LOC124902694, MYO1D
